# TBC1D10A

Organism: Homo sapiens
Source: CM4AI KOLF21J CRISPRi Gene Perturbation Atlas, Harmonizome

Up-regulated genes (276):
KCNE2, SLC4A10, CD24, OOSP1, SLC6A20, SLA, LRRD1, POF1B, LITAFD, PCSK7, FUCA2, MAEL, OR5V1, ABHD15, MRPL38, SYPL2, HES2, GFAP, LOC124903233, PRSS22, PTTG2, ACKR1, TYW1B, OVOL1, PCDHA2,
SBSN, CCM2, FABP9, EPO, NPHS2, PSCA, TPRX1, MROH8, CA3, GSTO1, KCNA7, SYNGR4, SMPD3, TNS4, GBX2, NIP7, PCDHA3, COPS7A, RPL27, GJB2, FCER2, CD28, PGAM4, ARHGDIB, TG,
DRC11L, LOC124906010, ULBP3, CDC42EP2, TBXT, TMIE, TP63, ZIM2, KIF19, PANO1, ZDHHC17, SCG2, DNTT, F5, AMER2, RHOXF2B, SLC34A2, EPHX4, MYO16, CSTA, TMC3, LY86, HSPA1L, CEP41, IL10RA,
BSND, ALDH8A1, IL11, OASL, ARL13A, TRMT11, CSTL1, FOXC1, GPR83, GGTA1, CCN2, HRC, NSL1, RGPD1, RIMBP2, SERPINA10, HTR3B, ZFC3H1, CFHR3, CCDC74B, SMUG1, UBE2K, WDR93, IGSF22, DEPP1,
LDHC, OR6B1, DRICH1, ZCCHC18, LURAP1L, CATSPERT, PAGE2B, TLR1, GDF10, MLN, CFAP65, AMN, TFIP11, CCDC198, ZNF625, SAXO5, CHRFAM7A, STAB1, LAMB3, TNFSF9, WNT9B, ZNF648, CPLANE2, MTFR1, TSPAN32,
PCDH12, CFAP99, CHGB, ICAM5, MPL, CRB2, CTRB1, TRPV3, SEZ6L, NPPB, FAM174B, XPNPEP2, SH3PXD2A, SLC39A5, OR5H2, CD68, FRG2C, RALGPS1, PNMA6A, OR52N2, KCNN4, PDE1B, IQCC, MYH15, UBA7,
ERFL, MRFAP1L1, IBSP, PADI3, CLXN, GPR68, SACK1A, OAS1, LRRC36, NUPR1, LRRIQ4, KIF20B, LGSN, TEX36, ZNF492, IQCN, SLC22A24, PCDHGA12, LOC122526780, PGLYRP1, PCDHGC5, TF, WDR64, KCNH3, RBMXL1,
POMC, AQP3, KLHL1, OPN1SW, RASGRP4, MCTS1, PCDHGA2, RNF39, NUDT18, RAB37, UBA52, LRRC53, TMEM213, PNMA8C, CPO, KRABD1, RAMACL, RIC8A, TM4SF19, UBL5, UTS2, PCDHGA7, PGC, RPL3, FOXS1,
EOLA1, OXER1, LAMP5, CH25H, UCN, ALX4, NFIX, RRAD, PPFIA1, TM4SF20, PRR18, ACYP2, FLT3LG, SH2D2A, H2BC3, OR51M1, LRRN4CL, TANGO2, CFAP47, CNR2, MYL3, OR2A12, AHSG, BOLA1, PSMA8,
SBSPON, SOX18, TREML2, H4C12, NME5, NPIPA9, PARP10, UPK1B, MAGEB17, C2CD4D, BICD1, ALG10B, NR1H2, PPEF2, PRAF2, PHOSPHO1, ART5, LRRC8E, MSX1, DNAH1, CCDC178, SYT5, DHX38, PTK6, MEOX1,
FAM240C, ODF1, ZNF575, GSDMA, CELF6, ARFGEF3, ADAM20, PEAR1, FANCM, MDH2, TEX46, CCDC78, GJA9, LHX2, RNASE1, NIBAN1, GPR62, TRAPPC1, ABCB11, PLAG1, SLC16A6, RAPH1, TIMD4, PRDM16, AIPL1,
BHMT
